Insoluble Proteins Decreased In Cortex Of 12 Wk R6/2 Mice Vs WT PMID29166617
Homo sapiens, Enrichr library HDSigDB Human 2021

Study: PMID:29166617
Set type: gene signatures collected for Huntington's disease research
Resource: https://www.hdinhd.org/

Genes (17):
- RPH3A (rabphilin 3A)
- WIZ (WIZ zinc finger)
- RAB21 (RAB21, member RAS oncogene family)
- RTN1 (reticulon 1)
- SIK3 (SIK family kinase 3)
- ZBTB38 (zinc finger and BTB domain containing 38)
- WDR83OS (WD repeat domain 83 opposite strand)
- GBE1 (1,4-alpha-glucan branching enzyme 1)
- RAB3A (RAB3A, member RAS oncogene family)
- PGP (phosphoglycolate phosphatase)
- SLC25A11 (solute carrier family 25 member 11)
- PRKCB (protein kinase C beta)
- THUMPD1 (THUMP domain 1 NAT10 acetyltransferase adaptor)
- CERS1 (ceramide synthase 1)
- FKBP3 (FKBP prolyl isomerase 3)
- HACD2 (3-hydroxyacyl-CoA dehydratase 2)
- RNF126 (ring finger protein 126)
